Organism: Homo sapiens
Source: Enrichr library LINCS L1000 Chem Pert
Set type: genes differentially expressed after treatment with a drug or compound
Resource: https://clue.io/

Up-regulated or higher (60):
ACAA2, ADH5, AGL, AKR1C3, ALDH9A1, AMACR, AMT, AMZ2, APOE, ARHGAP1, ARHGAP28, ARHGAP33, ASCL1, ATP2B2, B3GALT1, BATF, BBS4, BHLHE40, BNC2, C5, CA12, CA14, CACYBP, CBFA2T2, CCL8,
CCND3, CCR9, CDC20, CDC45, CEP85, CHRDL1, CIZ1, CLPX, CLTA, COL1A1, COPZ2, CR2, DLGAP1, DLGAP4, DOP1A, DSG2, EP400, GHR, GPRASP3, HCG4, IQCH, ITCH, KERA, LSM14A, NAXD,
NOTCH1, PODNL1, PPID, PTPN13, SNAP25, SPP1, STX1A, WASHC3, ZFAND5, ZNF821

Down-regulated or lower (32):
ACTL7A, ADK, APOE, ASGR2, ATG9A, ATP5MJ, BRCA2, CA12, CACNA1I, CALU, CEBPD, CTTN, CUL9, FASTKD5, GLUL, GOSR1, H2BC8, HFE, HUNK, ITCH, KCNJ12, MBD3, PPP2R5D, PRPF18, SFN,
XPO7, ZNHIT3, ZRSR2, ZSCAN12, ZSCAN16, ZYX, ZZEF1

Gene set: CPC018 MCF7 6H-nortriptyline hydrochloride-10.0
